CPC006 VCAP 6H-bjm-ctd2-9-10.0
Homo sapiens, Enrichr library LINCS L1000 Chem Pert

Set type: genes differentially expressed after treatment with a drug or compound
Resource: https://clue.io/

Up-regulated or higher (235):
AAMDC, AASS, ABCA5, ABCA6, ABI2, ACKR4, ACO1, ACOT11, ACTB, ACTN1, ADCY2, ADH5, ADIPOR1, ADRA2A, AGRN, AICDA, AKR1C3, AKT1, ALDH18A1, ALDH7A1, ANK1, ANKRA2, ANP32A, AP2S1, APMAP,
APOE, APPBP2, AQP1, ARHGAP12, ARHGEF18, ARID5B, ARIH1, ART1, ARTN, ASAH1, ASRGL1, ATP13A1, ATP2B1, ATP2B3, ATP5F1D, ATXN10, BAG4, BAP1, BCKDK, BCL10, BCR, BTF3P11, BTN3A2, C11orf71, C14orf93,
C2CD5, C5, C6orf15, CA14, CA4, CACNG5, CALU, CAPN10, CASP10, CBLL1, CCDC81, CCDC91, CCHCR1, CCL18, CCL25, CCNA2, CCT8, CD300A, CD6, CDC20, CDC42EP2, CDH3, CDHR1, CDKN2D, CDV3,
CEACAM1, CEP63, CEP72, CEP76, CERS4, CHD4, CHD8, CLDN7, CLEC4A, CNOT3, CNOT8, CNTN1, CNTNAP2, COCH, COL8A2, COPS7B, COPS8, COPZ2, CORIN, CPD, CSTF2, CTF1, CTSA, CUL9, CYLD,
CYP2W1, CYTH1, DBH, DCAF10, DCAF11, DCUN1D4, DHRS7, DICER1, DNAH9, DPT, DYNC2LI1, EDEM2, EIF2S2, EIF4E, ELAVL4, EPOR, ERG, ERLIN1, ESR1, FBXL12, FBXO9, FBXW4, FGF14, FGF5, FMO2,
FOXRED2, GHRHR, GJB3, GLP2R, GNG13, GOLGA1, GRID2, GSTA3, GTF2H2B, GTF2H3, GULP1, GYPA, HDAC6, HEMK1, HIGD1B, HIGD2A, HNF4A, HNF4G, HOMER2, HSD17B11, HSP90B1, HSPH1, IFI44L, IGFBP1, IL15,
ITGA8, ITGAV, ITGB4, ITPR1, JPT2, JUN, KBTBD11, KCND2, KCND3, KDM4A, KDM4C, KIAA0485, KLF3-AS1, LAP3, LHCGR, LOXL3, LSM14A, MAIP1, MELK, MNAT1, MVB12B, NOSIP, NOTCH1, NOX4, NPHP4,
NPRL3, NR0B2, NRSN2, NRTN, NUDT7, PATJ, PAX4, PDK3, PLCE1, PLXDC1, PLXNA1, POLR1C, POU3F2, PPARG, PPP1CA, PRDX1, PTPN21, PTPRC, PYY, RAD51C, RBM15B, REEP5, REX1BD, RFC2, RFPL2,
RHOV, RIPOR1, SASH3, SHB, SLC27A3, SMARCA4, SORBS3, SOX11, SPAG7, SYK, TANK, TBC1D1, TDRD3, TGFB2, TLCD3A, TMEM97, TPI1, TRIM13, TRPM3, TWF2, UBE2C, ULK2, UNC93B1, UTP14A, WASHC3,
WFDC8, XBP1, XK, XRCC4, ZNF451, ZNF768, ZWILCH, ZWINT, ZXDB, ZXDC

Down-regulated or lower (174):
ARL1, CAD, SBSPON, ACBD3, EPO, DDOST, CPNE6, API5, HSPG2, BBLN, DCAF6, FOLH1, GFPT1, CHD3, ATXN7L1, DSP, DEGS1, HHLA1, BTRC, DAXX, AP4S1, ACTB, ADSL, GPR25, DCTN6,
GPR161, CD84, FGF18, PCLAF, GMPR2, AMH, ZSCAN12, GK, ELMO1, CEP135, NRCAM, MCM3, ALAD, CNIH1, TFDP1, CD6, ANO10, CASP10, GABRG2, CENPA, ARMC8, HLTF, GPATCH3, PUS7L, GAS7,
PAPPA2, MACF1, SESN1, TGFBR2, CDKL5, CD24, EGFR, HS3ST1, ATP2A3, SACK1E, DBN1, AFM, FUBP1, COL4A6, AMBN, GTF2A1, ATM, ACOT13, FZR1, GABRP, ANKRD2, ACOX1, GRK3, GNB3, FRAT1,
C2CD2, BCL6, BAD, IDH1, CCND3, ITGB5, ZC2HC1C, ZNF10, KCNK7, PSME2, HFE, CD47, GMIP, TRAPPC6A, CIAO3, ATP6V1D, GOLGA7, TIMM17B, ASB1, ARL3, ATP5MJ, CAPNS1, BMP5, NPC1, MYL9,
FERMT2, PRUNE1, WASF3, EID1, HUS1, BICD2, ADAM5, COPB2, DCTN1, CD86, GUCA2B, LYRM1, H2AZ2, RPN1, CDC16, DYRK2, APAF1, DCAKD, EED, COX5B, ALOX12, CNOT4, ANKRD27, ACTR5, PIP4K2B,
ELK4, KIF14, C6orf62, H2AC6, GLDC, GABPB1, ATXN2L, TRAM2, PRKACA, CD8A, ARHGEF10, HNRNPC, CLDN9, BTN3A1, GFI1B, HNRNPH2, CHRD, SMNDC1, LSR, EVA1B, DKC1, DLX4, HAL, FUT2, CNPPD1,
SPATA6, BAZ2A, AHNAK, HROB, OR2W1, ADGRE3, B4GALT7, STAT5B, AKTIP, GPX7, OXCT1, LMX1B, FRAT2, RECK, COL5A1, EPHB1, ALOX12B, CES3, BRD3OS, NRAS, TRMO, CAPRIN1, GABBR1, PTPRC
